Gene list: BB-79-AG41_0.1uM
Species: Homo sapiens
Database: Harmonizome dataset NIBR DRUG-seq U2OS MoA Box Gene Expression Profiles
Description: Dose=0.1uM, Nvp-bbd130, Phosphatidylinositol 3-Kinase (PI3K) Inhibitors targeting AKT1, AKT2, PIK3CA, PIK3CD, AKT3, PIK3CB (Novartis, 11751126)
Link: https://pubchem.ncbi.nlm.nih.gov/compound/11751126
Set type: drug perturbation
Association: gene-drug perturbation associations by differential expression of gene following drug perturbation
Measurement: gene expression by RNA-seq

Increased expression (354):
LSM7, RPLP2, RPL18, RPL18A, RPL28, RPS16, TIMP1, RPS15, MYL2, C19orf33, RPS5, TAGLN, C12orf57, FAU, MRPL13, MT2A, RPS19, KRT17, RPS11, VIM, RPS9, NOP53, LGALS1, TIMM8B, MZT2B,
RPL37A, GRN, RPS18, RPL37, ELOB, ZNF90, RPL13A, SNRPD2, ACTG1, RPL41, IMPDH2, CST3, RPL38, PMEPA1, COX5B, MZT2A, KISS1, RPS27, MYL9, CLPTM1L, RPL15, RPL8, RPL36, CD151, APRT,
RPL11, SERPINE1, RPL19, SLC25A6, RPS2, DNPH1, RPL10A, EEF1D, NNMT, RPL7A, RPL35A, FAAP20, ATP5ME, ROMO1, COX6B1, SSR4, GSTP1, HMGA1, DDTL, YIF1B, TMEM238, S100A9, PCOLCE, NT5C, GPX4,
GSDMD, METRN, ATP5MC2, SELENOM, CATSPER1, HCFC1R1, RPS28, NDUFA11, YBX1, S100A6, MDK, OST4, NDUFA13, PIGT, IL18, VPS28, LY6E, RNASEK, HDAC5, RPL3, GPAA1, SELENOW, NPC2, NDUFA3, TMSB10,
ATP5F1D, ALKBH7, ARL2, RPL29, EMD, ZNF581, CD81, SERF2, VPS4A, RRAS, PRAF2, ABHD14B, TBCB, KRT81, UQCR11, ITGA3, PYCR1, BLVRB, PHPT1, NHP2, FES, ECI1, MICOS13, YIF1A, RPLP0,
TMEM256, PSMB3, SURF1, TSTD1, ITM2C, BCKDHA, RPL23, GAS6, KRT18, RPS29, TXNRD2, CCDC85B, TGM2, BLOC1S1, MFGE8, MT1E, MXD4, RPS21, NDUFB7, SF3B6, MRPL52, COMTD1, RNF181, P4HB, ABHD14A-ACY1,
DMKN, PAFAH1B3, CIAO2B, PIH1D1, IFITM3, ZNRD2, PHB2, UBXN6, PAXX, RPL5, NENF, HEXA, RPS3, MPG, PPIB, NDUFB11, ITGB5, C5orf46, SCAND1, WDR45, ACTR1B, COL4A2, UBA52, EXOSC5, FXYD5,
RPP25L, COX8A, MCRIP1, RPS7, CTSD, RACK1, SMIM29, CHLSN, NPDC1, AKR1A1, PDZD7, DMAC1, BSG, FUOM, CAPNS1, MAGED2, UBXN1, RPSA, POLR2L, GPX1, RPL31, FIS1, MAF1, CLEC11A, C19orf81,
GABARAP, GRINA, ERGIC3, NME3, LAMP1, UBALD2, SPNS1, IFITM2, TRPM2, CTSB, RPS14, SPSB3, GADD45B, EIF3D, RNASEH2A, AGTRAP, SERP1, AURKAIP1, WDR13, PPDPF, PLPP2, TRAPPC6A, HLA-E, MFAP2, RPS10,
PCBP2, COX4I1, POLR1D, BCL7C, NDUFAF3, CUEDC2, UQCC2, ARF5, EFEMP2, JOSD2, GAPDH, FIBCD1, RUVBL2, ETHE1, TMEM258, LRRC75A, ERI3, SQSTM1, DPM3, PARVB, TLE5, PFN1, NOP10, UBB, CAV1,
RXRB, IFI27L2, GLRX, PCSK1N, SPCS1, RPL14, COPS8, PGRMC2, CHCHD5, NUDT8, DPP7, MOGS, MPST, TSPAN4, CREB3L4, WBP1, SCX, POLR2I, WDR46, LRFN4, TIMP2, WTIP, TNNT1, CTDSP1, NAXE,
OTUD5, C6orf15, ETNK2, MYL12B, GSTO1, PLEC, C11orf68, TMEM101, TNNI3, NME1, TMEM205, DDOST, PPP1R35, BOK, ZKSCAN1, CTSA, REX1BD, VSTM1, NDUFS7, METTL1, APOBEC3B, TGFB1I1, TUBB, SHARPIN, POLD4,
VGF, SIGMAR1, NAGA, VEGFB, TXNIP, ID1, CCNI, TMEM160, SCRN2, EIF3G, C8orf82, DSE, TRMT112, SCO2, LOXL1, EIF3L, PPP1R13L, FAM234A, GALK1, CNFN, MIMS2, PHC2, YDJC, CCDC80, AXL,
SRMS, TSPO, CCS, GALE, PTOV1, UBC, MRC2, PAQR4, ACAP1, SPATA20, NDUFV3, RPL32, COMMD4, EIF3K, NDUFB10, QTRT1, PPIC, NDST1, TCEA2, CYB5R3, POLD2, LINC02762, AMIGO2, CCN2, NUCB1,
SDC3, DOCK6, THAP7, LONP1

Decreased expression (387):
DDIT4, SCD, TPI1, HNRNPA2B1, PHGDH, TFDP1, POMP, JPT1, BIRC5, DHRS2, EIF4EBP1, PPA1, RAN, EBNA1BP2, MYBL2, ITGAE, NDUFAF8, FEN1, PDLIM1, PGK1, CHAC1, ISCA1, MTCH1, MTHFD2, TUBB4B,
DEF8, UPP1, PRDX1, TRIM16, RBM3, GSTM4, ADNP2, PLCXD1, SH3D19, LAYN, PPP2CB, DNAJA1, DBI, HNRNPD, PRELID1, MAGEA3, FASN, PCBP1, PSMD2, CEBPG, IDH1, SRP14, TFRC, STAMBP, MRGBP,
RRM2, PARP2, EIF4G2, S100A10, ELAVL1, CCT4, DYNLL1, CYCS, MAB21L4, MRPS7, ANXA1, MAGEA1, KPNA2, DNAJC5, AHNAK, PFDN1, HNRNPM, TMED9, DHCR7, HSPA1A, CCND3, RARRES2, GPC1, HSD17B10, NDUFS6,
PTMA, FKBP3, SEPHS1, NCAPH2, CENPX, LMBR1, ARFGAP3, DHX9, DPH3, VPS26A, NOP56, MVK, FDFT1, PSMC3, HACD3, CALB2, RNASE7, BAG3, LAMTOR5, FHL2, CCND2, MRPS34, FADS2, XRCC6, HINT1,
PSAT1, PPID, CKS2, UQCRFS1, EARS2, VEGFA, SRSF3, SLC26A6, ANKRD52, GLS2, RPN1, SMIM10L1, SNRPG, KNSTRN, SND1, MAGEA12, EIF3I, DENR, COX7A2, PSMG3, CCM2, ACO1, DNAJB6, ZCCHC3, TOMM5,
CKB, THY1, TAF13, TXN2, SLC6A9, MRPL58, ATP5PB, NUDT5, XAGE1A, VCP, ANO10, CCT7, LIN7C, LDHA, PSMB6, ARPC1B, FSTL1, MAGED1, BUD31, KRT75, AFG3L2, SPAG5, DTYMK, HNRNPR, SRP19,
BMS1, SRSF9, TXNDC5, TMEM41A, ACSL3, RABIF, PSMD1, RAD21, USB1, PPM1D, AURKA, MSMO1, DNAJB1, PDIA6, ANKRD11, RPS27L, IRAK1, CEBPB, TAF9, TARBP2, KTN1, CHD1L, CDC6, MAPK1, SARAF,
NES, SLC7A11, SENP1, UQCC3, PRPF4, SUMO2, SUV39H1, TOP2A, CTBP2, TIMELESS, CA12, REEP4, CCT2, RFK, SHMT2, SCML1, NPM1, RHBDD2, SPPL2A, MSANTD3, WNK1, DHCR24, BAG2, TUBB2B, S100A4,
CNDP2, GNL3, CHCHD2, COX19, SDF2L1, NQO1, CHMP4B, RAP2B, KRT10, GSN, CENPF, SRFBP1, RAB7B, PYURF, PCMT1, IER5, SNX5, HMGCS1, BROX, COMMD2, WDR62, SLC35A4, IMMT, GTF3C4, FTSJ3,
RTF2, BCCIP, MRFAP1, PSMB5, ALAS1, TMCO1, CTNNA1, AKIRIN1, JTB, MED8, RXYLT1, HNRNPAB, TM2D2, SUB1, CAPN2, TGIF1, NOLC1, CCNB1, ABCF2, NIN, TARDBP, TXNL4A, APMAP, ADGRG1, NDUFS5,
ADRM1, CDCA5, FUCA2, DDX5, TMEM14A, MPP2, FBXO2, CENPM, PREB, RBM14-RBM4, LOC112694756, ZNF672, NUPR1, POLR2E, TIPRL, PSMD8, UBE2E3, VPS72, MPC2, DYNLL2, COX7C, CALM1, CNIH4, PLIN4, TTF2,
DHX57, SDHB, GNA12, IER3IP1, GPT2, WDR45B, HDGF, CAPZA1, SEC23B, PSMA7, CDCA2, ATAD3B, EIF2B3, PRDX3, CCT6A, SNRPC, LMNB1, PDCD2, ENOPH1, ZNF740, SMARCD1, MAP7D1, MAP1B, PRAME, MYCBP2,
SPCS2, SLC7A5, COL12A1, REXO2, TEDC2, TSPAN17, MARK3, TMEM109, CANX, ANAPC7, INTS7, DCTN2, TRIB3, SSRP1, FDPS, BCL11A, LSM10, PDHA1, MPLKIP, ACOT7, ARPC2, SLC25A5, LRR1, GHITM, TIMM13,
MAGEA4, SIKE1, GNB1, EFHD2, ATP5MC3, CFDP1, CCNB2, STRN, C1QBP, IFNGR1, RALGAPA2, FYTTD1, TUBG1, SS18, GTF3C3, E2F1, TUB, HRCT1, ATP5F1E, DCTPP1, AP1M2, BLMH, PACSIN2, ANP32E, UBA3,
TNFSF9, SYNJ2, NDN, C14orf119, PAICS, ANXA5, CNOT9, PTS, ABCE1, TAF7, COL8A1, TBP, SNX2, DNAAF5, CRABP2, NXF1, OXSR1, KPNB1, HYLS1, CLMB, SREBF1, GOLGA1, NUP160, NDUFC2, ARL4C,
DPP3, ZC3H15, CLPX, MEA1, UBE2V2, YRDC, TLNRD1, PSMD3, CENPW, PIGW, BAHD1, TRIM32
